# SARS-CoV_36Hour_23935999_GSE47962

Organism: Homo sapiens
Source: Harmonizome dataset GEO Signatures of Differentially Expressed Genes for Viral Infections
Set type: virus perturbation
Association: gene-virus associations by differential expression of gene following viral infection
Measurement: gene expression by microarray

Increased expression (300):
BCAR1, KIFC2, CLK2, SLC38A10, SNORA70, RAI1, FHOD1, PHKG2, EIF4H, ENTR1, SNRNP200, NOTCH2, UPF1, ZNF783, LAT, PI4KA, LAMP1, NEO1, SGF29, CLN3, MST1, TCF25, GPT2, IRAK1, BCS1L,
RHBDF1, TRIM65, JMJD4, OS9, GPR108, TBC1D3F, ABCF1, RNF217, SLC38A12, TRAFD1, UVSSA, RNPEPL1, MAMDC4, LZTS2, GMPPA, HMBOX1, DAP, NXF1, LTBR, GPATCH3, ZNF384, THEM6, SMPD4, AFG3L1P, SLC66A2,
AMIGO3, SHTN1, ZNF550, SIRT7, GGA3, MVP, DVL1, PTPRA, EIF4G1, CBFB, CCT6A2P, TBC1D22A, TUG1, TSSC4, DEF8, GGA2, PPP1R12C, NBPF11, IKBKG, CRAMP1, CPT1B, PILRB, MRPS2, TSR3, HS3ST1,
TRAF3IP2, E2F4, UBAP1L, SNHG12, PUS1, YDJC, SLC5A6, ATG4B, FAM234A, GUSBP1, PABPN1, PILRA, WDR91, PTDSS2, MAST2, MATCAP1, REX1BD, DUS1L, TMEM25, OGFOD3, TFEB, USP35, PARP6, ZNF629, FASTK,
RASSF7, GOLM1, FAM156A, DIP2B, BRD4, AMH, STK25, JMY, NCOA6, ITIH4, FBXW5, ALS2CL, CD81, RNF31, MAN2B1, ARF1, MRPL28, FPGS, NOL3, HOOK2, IGFLR1, ARL16, STK11, ABCA7, ZNF692,
TXNDC11, PMS2P2, USP31, UBE2Z, APEH, TARBP2, ULK3, TRIM11, KRT10, ABCF3, ARAP3, PLEKHM1, ZNF7, CCNL2, PIP4K2B, NRDE2, ZSCAN29, TADA2B, RBM10, MRPL10, XKR8, ZNF674-AS1, CXXC1, EDC3, ZBTB22,
C1orf35, CPNE1, LPCAT3, TEPSIN, UBXN7, MOGS, COX19, NAT9, SLC25A1, VAPB, INO80E, WDR6, ARIH2, TERF2IP, ECHS1, PIP4P1, VPS26B, ZFTA, PCOLCE, SMG6, R3HCC1, SELENOO, IKBKE, TST, WDR37,
IER2, ARHGAP27, DAXX, RAB11FIP5, LRRC47, PRR5-ARHGAP8, BAHD1, RBM19, DHX38, CTDSP2, TMEM134, SH2B1, GRB2, CLCN6, ARAF, ZFP64, KIAA1652, TMEM198, RERE, B4GALT5, HES1, POLDIP2, HERC2P2, MST1P2, PCSK7,
TRAF4, MFSD12, ECHDC2, GTF3C5, CUL9, DECR2, DDX11, GRIPAP1, EPHA2, GOLGA8T, MGAT4B, IKBKB, HDAC7, CCDC142, ZNF234, ZNF134, LEMD2, CAMSAP3, LUC7L, WASHC1, NUDT19, GOLGA2, PDXDC2P-NPIPB14P, SLC25A28, AMPD2,
ARL17A, TMEM39B, RPAP1, DNAJC11, RUSF1, SGSH, ELL, CPSF1, YJU2B, GNL1, CDK5RAP3, SYNGR2, LOC100507217, FBXO42, ZNF628, MAPKAPK3, LOC145783, CHP1, PRPSAP1, KRTCAP2, STK38, CAPN5, FN3KRP, TRPC4AP, METTL3,
GTPBP1, FLJ36840, SLC12A9, CYBC1, CCM2, NOC4L, PHF23, ASB7, IP6K2, SFSWAP, MEN1, TAF11, ING4, ZGPAT, PTPN1, CLASRP, SCAP, SNX17, RNF26, SLC52A2, INTS9, GFUS, AKAP8, MAST4, TRMT44,
SPG7, FAAP100, LMBR1L, AKAP8L, SLC34A2, AKAP17A, LGMN, AVIL, PHLPP2, SHISA5, LOC100287590, USP20, PTGES2, ARFGAP1, SGSM3, IL17RA, ADCK5, TMEM150A, NHSL3, TRIM27, ZDHHC12, UBE2E2, CTU2, SURF4, SAMM50

Decreased expression (300):
CCDC127, ARMC10, LOC730098, AIMP2, PLAC8, CHORDC1, HIGD1A, ABCA10, NARS1, MRPL20, TRIP12, B3GLCT, SERF1B, SCYL3, POLR2G, ARL6IP5, UBE2D1, NTPCR, TM9SF2, LOC100288911, NDUFA7, EPC2, RMND5A, DAZAP2, ZNF143,
CNOT10, BTBD1, POLR2K, SAP18, TNPO1, ATP6V1G2, HSPE1, RGPD2, ACYP2, SYAP1, RELL1, SUGT1, VDAC2, HUS1, PDZD11, G3BP2, ZNF107, CDS2, ZNF229, SMC6, BCLAF3, JRKL, POLR3C, WARS2, GEMIN6,
CDKAL1, UBAC1, TMTC3, TRMT10C, CAPRIN1, POLR2B, ERH, BTBD8, ATP8B1, PTRHD1, CNOT9, ZNF232, SKP1, MRPL33, RALA, DRC8, CCT6A, PFDN5, BMI1, LOC100289098, C2orf42, ZNF436-AS1, ZNF708, HSPA8, ARL2BP,
GOLM2, LDHC, SERF2, RPA2, PAFAH1B2, THRAP3, TMEM154, NAE1, COMMD8, UEVLD, TYW2, FGGY, LINC00115, WDCP, CCNJ, TPM3, GMNN, RNFT1, TMF1, PSTK, NDUFB1, ORC3, DBNDD2, NDUFB2, MAPKAPK5,
KAT14, HSPA4L, CDC27, OTUD4, RNF2, FBLN5, WASHC3, TWSG1, GPBP1, ZBTB1, NAA20, COPG2, SPTLC1, CUL1, GALNT3, PSPC1, ZNF254, LRRCC1, PEX2, PSMA2, EIF1B, ZMAT2, ARL6IP1, MTLN, TIMM23,
UFM1, XRCC5, ZFYVE16, C17orf75, UCHL3, CRADD, MRPL48, GJA4, POLR1C, UFD1, NIT2, EFL1, HCFC2, ISCA2, IRAK1BP1, CHIC2, HSBP1, RPS6KA1, DNAJC16, MOB1A, MNAT1, PDCD5, SETX, NDUFB4, RGPD6,
KLHDC10, CASP7, SELENOH, RPP40, ZNF35, RAP1B, AP4S1, CREBL2, CMC2, DNAJC24, PFDN2, HMGN2, PDCD6IP, CASP5, SLIRP, RPL23AP82, CEP43, CLK4, CCDC112, COMMD6, CCNQ, TMEM183A, LACTB, POLR2C, NDFIP2,
VDAC3, GOLPH3, SPAG9, PFDN4, TMEM216, TFDP2, SERTAD4-AS1, TARS1, MRPL51, LOC400684, DNAJC10, TNPO3, PRMT5, LHFPL4, NUCB2, NOA1, GTF2A2, RAD17, CCT5, SSX2IP, SLC38A6, FNTA, ORC4, ENTPD7, CGRRF1,
ISCA1, MIB1, MEF2A, SEPTIN2, ANP32E, TCP1, SINHCAF, ZNF578, TRMT5, FUBP1, SNRPG, SLC25A51P1, MRPS23, NMI, HINT1, PDCD2L, APOO, ANO6, SFT2D2, TSPAN1, RPA3, MED31, NSUN3, PHACTR2, FRG1BP,
FMO4, H2AJ, ALG1L1P, SNRNP27, LAPTM4A, BUD31, PSMA1, MPC2, CD2AP, SSB, CDKL5, USP6, TRAPPC8, BRK1, TMED10P1, UBA3, RASL11A, FASTKD2, NUDT9, VRK2, SLC18B1, GIP, SLC25A19, ANKMY2, MMADHC,
DYM, OSBPL6, CLN5, POLR1F, CLCN3, SRGAP2C, RWDD4, ATG4A, SRRD, GK, GSTA5, XPR1, EXD2, COPS8, SNAPC1, MRPL18, ZCRB1, MXI1, PSMC1, CCT3, FNIP1, URB1-DT, SLC12A6, ELL3, ABCA13,
BBS10, ATP5F1E, SNRNP25, ZNF583, NDUFAB1, RPS27A, MRE11, DDX6, HEATR1, PECR, ST13, THAP5, CANX, PSMD4, DNTTIP2, PAIP1, FBXO7, CHURC1, CHCHD1, EIF5B, ARHGAP21, ZNF596, STRN3, MRPS33, TAF9

Study: GSE47962
Link: http://www.ncbi.nlm.nih.gov/geo/query/acc.cgi?acc=GSE47962
